NN-Dimethylformamide-1400 mg/kg in Saline-Rat-Liver-0.25d
Rattus norvegicus, Enrichr library DrugMatrix

Set type: genes differentially expressed in rat or human cells and tissues after a compound
Resource: https://ntp.niehs.nih.gov/drugmatrix/

Up-regulated or higher (318):
Mgst1, Gsr, Atp5f1c, Sult1a1, Optn, Bola3, Rpl21, Nlgn2, Nsdhl, Ecel1, Coa5, Atp5mc3, Bnip3l, Prph, Popdc2, Id2, Rps11, Immt, Sdhb, Rpl29, Crym, Sar1b, Rpl10a, Hprt1, Eci3,
Akr7a3, Ptpa, Esd, Lcat, Abhd14b, Prodh1, Cyp3a23-3a1, Mrpl17, Pck1, Mrpl18, Zfp354a, Bnip1, Atp5f1a, Odc1, Cuta, Mdh2, Alb, Micos10, Pecr, Cmbl, Slc2a2, Hspb8, Txndc15, Csrp1, Tpsb2,
Nit1, Slc25a3, Cdk1, Ran, Tacr1, Etfb, Mrps14, Apoa1, P4ha2, Bach1, Ndufaf8, Bkgd, Prdx1, Tspan31, Hmgn1, Myd88, Cops9, Agpat2, Taldo1, Gc, Selenbp1, Trir, Tmem205, Acly, UGT1A6,
Inhbe, Tfrc, Ndufb7, Cox5a, Psmd2, Ephx1, Ahcy, Akap4, Aox1, Phlda3, Akr1a1, Acadm, Gclc, Uqcrh, Urah, Hhex, Rps8, Insig2, Aspg, Spc24, Ehhadh, Inmt, Nherf1, Prkd3, Nupr1,
Tmem97, Stbd1, Psmb3, Mal2, Dcxr, Smim14, Cyb5a, Eef2, Tm4sf4, Pgk1, Glod5, Psph, Pgrmc1, Prodh2, Slc17a5, Degs1, Hspa8, Acox1, Pxmp2, Ugdh, Atp5f1d, Mbd3, Upb1, Lamtor1, Serpina3c,
Chpt1, Gstm1, Gsta3, Ppp4r3a, Hsbp1, Acaa2, Acaa1b, Snrnp25, Tubb4b, Stmn1, Pole4, Agt, Mtor, Chchd3, Rpl12, Stard10, Uqcrc2, Hmgcr, Rps15, Hadh, Arg1, Ugt2b15, Mfsd2a, Pmvk, Vps29, Eef1b2,
Pts, Fbxo21, Mrps35, Vps51, Ak3, Msrb1, Psmc4, Guk1, Adi1, Hmga2, Decr1, Asic3, Cyp3a18, Stmp1, LOC685548, Ppa1, Pls3, Rad23b, Slc19a2, Tmem134, Rida, Gdi2, Timm13, Rack1, Azgp1,
Rab17, Mtarc1, Trappc6a, Gars1, Ebpl, Ltbp4, Rpl32, Tsku, Sc5d, Ccdc47, Slc25a20, Sqor, Lrpprc, Ldhal1, Ppp1cc, Ubl4a, Cyp4f6, Gprc5c, Sert1, Sigmar1, LOC120101643, Sod1, Orm1, Ppif, Ppp1r3c,
Rbbp7, Uox, Psmd13, Mrps5, Uso1, Ces1c, Tor1a, Gck, Rps3a, Psma2, Hadhb, Ndufs2, Osgin1, Atp5mc1, Psmd6, Isca2, Cycs, Gstt3, Mat1a, Ssna1, Psmd5, Ibsp, Emc6, Acy1, Samm50,
Eef1g, Rpsa, Sod2, Oxa1l, Sephs2, Mif, Polr2c, Slc37a4, C10h5orf15, Adh1c, Bzw1, Snx3, Map2k5, Rab5if, Slc16a1, Tpt1, Gsta2, Creg1, Auh, Fth1, Tmem14c, Ang, Acta2, Psma1, G6pc1,
Pkig, Hsd17b12, Hspe1, Pgam1, Rps5, Tmbim6, Pold4, Tat, Slc25a25, Ybx1, Smad5, Dhrs1, Mrpl42, Apoo, Cideb, Banf1, Cyp1a2, Tmem150a, Ldha, Lamtor2, Suclg1, Mrpl27, Ninj1, Ncln, Ndufb5,
Cbs, Usp5, Ddx1, Adora3, Gabarap, Tmem41a, Hebp1, Alas1, Sult2a1, Pabir1, Masp2, Hp, Wdr83os, Rpl6, G0s2, Ciao2a, Fabp1, Psmd3, Rexo2, C1qbp, Eif4g2, Clpp, Sumo3, Ces1e, Gamt,
Tnfsf12, Tst, Cd302, Apoe, Atp5mf, Mcrip2, Fam162a, Ghdc, Tmt1a, Pnrc1, Mcee, Mrps12, Tuba1b, Ppcs, Shmt2, Dnajc3, Sdc2

Down-regulated or lower (282):
C1h11orf58 Zfand6 Ephx2 Akr1d1 Gstp1 Usp18 Ugp2 Ccs Slc22a18 Dpys Nrep Jade1 Npm1 Rps17 Mpc1 Pnp Snx5 Ammecr1l Klf9 Comt Lgals3bp Slco1a1 Ca5a Cd63 Rbks
Apcs Nr1h4 C4bpb C4bpa SULT1C1 Mrpl9 Cdc42 Ivd Rpl10 Furin Msl2 Slc38a3 Mrps33 Papss2 Mgat4b Psma6 Acadvl Med21 Prdx4 Ctsf Cd74 Srd5a1 Egfr Mgat2 Psme1
Selenop Tspan12 Erlin1 Cp Dus1l Kynu Pbld1 Timm10 Bcap31 Akr1c14 Abcc6 Acsm2 Cyp2c22 Mtarc2 Gckr Papolb Cope Fabp7 Cops4 Fahd2a Gucy1b2 Ube2b Yrdc Vtn Agxt2
Pigr Retsat Rbp1 Psmc2 Cebpa Ccl6 Ddx6 Rpp14 Acp2 Sparc Rab29 Serpind1 Tyrobp Fads2 H1f0 Rab11a Use1 Cela1 Glyatl2 Acsl4 Araf Herpud1 Tmed7 Cxcl12 Hnrnpm
Tcp1 Ndufb11 Reln Tmem176a Abcc2 Slc22a1 Bckdhb Cavin3 Pdia5 Churc1 Gsap F10 Serpina10 Cdo1 Stat3 Slc40a1 Cdc50a Gbe1 Psma5 Sdf2l1 Enpp2 Ndufb8 Hnrnpk Tbca Naxd
G3bp2 Mrps7 Apoa5 Ankrd46 Cbr4 Txn1 Gnmt Nit2 Uxt Cyp7a1 Asgr2 Tagln2 Ppp2r1b Baat Fkbp11 Mrpl16 Bet1 Fmo1 Eif2s1 Rpl23 Hsd3b7 Adtrp HSD3B Rps20 Pcolce
Nme3 Washc3 Slco2b1 Yipf5 Cfi Pah Alad Emc10 Cdh1 C1qc Tmem256 Zfp36l2 Mbl1 LOC498277 Itm2c Csad Cib2 Acox2 Selenof Urod Cdip1 Yipf1 Amacr Gdf15 Hsd17b6
Khk Gnpnat1 Fndc3a Stradb Ddc Plg Fmo5 Stac3 Tram1 Rbis Cmc1 Rnase4 Spp2 Abcb11 Dhtkd1 Ethe1 Vkorc1 Apoa2 Aadac Pgcka1 Fdft1 Slc27a2 Cyp2a2 Rarres2 Puf60
C2 Stt3b Pon1 Kat2b Pfdn5 Plpp3 Pdia3 Copz1 Fcgrt Serp1 Enpep Fcna Itih4 Timm8a1 Aif1 Sult1e1 Thada Fasn Unc50 Sds Alcam Cstb Asgr1 Apoc1 Gusb
Scp2 Arf5 Sub1 RT1-Da Flna Zeb1 Pemt Ca3 Hsd17b2 Grpel1 Ncl-ps1 Ctsl Sec23b Dnase1l3 Rnf10 Ube2r2 Ubl3 Serping1 Acsl1 C9 Dmgdh Rnls Sparcl1 Lsr Akr1c3
Dnpep Clec4f Txnip Pdcd6ip Rps19 Depp1 Msmo1 Cul3 Tmed9 Bri3 Pklr Zfp36l1 Crem RGD1565889 Myadm Pmpca RGD1565157 Wbp2 Slc10a1 Med25 Hao2 Glul Fetub Tnfrsf9 Dnajc15
Havcr1 Cyp2e1 Luc7l2 Ltap1 Cyp2c11 Sec11a Serpina3n
